# 24hr aflatoxin B1 (part 2 of 2)

Organism: Rattus norvegicus
Source: Enrichr library TG GATES 2020
Set type: genes differentially expressed in rat or human cells and tissues after a compound
Resource: https://toxico.nibiohn.go.jp/english/

Genes, continued:
Mcf2l, Mcl1, Mcm10, Mcm3ap, Mcm4, Mcm6, Mcm7, Mcrip2, Mcts2, Mcu, Mdh1, Mdm2, Mdm4, Me1, Me2, Me3, Mecom, Mecp2, Med10, Med13, Med17, Med7, Med9, Mef2a, Meis1,
Meox2, Mertk, Metap1d, Metrnl, Mettl15, Mettl16, Mettl3, Mettl8, Mex3c, Mex3d, Mfge8, Mfsd6, Mga, Mgll, Mgmt, Mgp, Mgst3, Micall1, Micall2, Micu3, Mid1ip1, Midn, Mif, Mims1, Mims2,
Mindy3, Minpp1, Mipep, Mipol1, Mitd1, Mix23, Mki67, Mkrn1, Mlec, Mllt11, Mlycd, Mmd2, Mmp12, Mmp14, Mmp19, Mmp2, Mmp23, Mmp3, Mmrn2, Mms22l, Mmut, Mnd1, Mob3a, MOBQ4, Mocs2,
Mok, Morc3, Morc4, Mospd2, Mospd3, Mpg, Mphosph10, Mphosph6, Mplkip, Mpzl2, Mrc1, Mreg, Mro, Mrpl15, Mrpl47, Mrps18b, Mrps27, Mrps28, Mrps33, Mrto4, Msi2, Msmo1, Msn, Msra, Msrb1,
Msrb3, Msto1, Mtap, Mtch2, Mterf2, Mterf3, Mtf2, Mtfp1, Mthfd1, Mthfr, Mthfs, Mthfsd, Mtif2, Mtmr11, Mtmr7, Mtpn, Mtrf1l, Mtrr, Mtss1, Mvd, Mvk, Mvp, Mx2, Mxd1, Myadm,
Mybl1, Mybl2, Myc, Mycbp, Myd88, Dtnb, Myl12a, Myl12b, Mylk, Myo1b, Myo1c, Myo1d, Myo1f, Myo6, Myo7b, Mysm1, Mzt1, Mzt2, N4bp1, N4bp2, N4bp2l1, N4bp2l2, Naa15, Naa16, Naa20,
Naa30, Naa60, Nab2, Nacc2, Nadk2, Nagk, Nags, Nampt, Nap1l1, Nap1l3, Nap1l5, Napsa, Nasp, Nat2, Nat8, Nat9, Ncapd3, Ncbp3, Ncdn, Nck2, Ncoa1, Ncoa3, Ncoa5, Ncoa7, Nde1,
Ndrg1, Ndrg2, Ndst2, Ndufb5, Ndufs3, Nectin2, Nedd9, Negr1, Nek6, Nelfb, Net1, Neurl3, Nfam1, Nfe2l2, Nfia, Nfib, Nfil3, Nfkb2, Nfkbia, Nfkbiz, Nfya, Nfyb, Cbfb, Ngdn, Nhej1, Nhlrc2,
Nhsl2, Nhsl3, Niban2, Nid2-ps16, Nif3l1, Nifk, Nim1k, Nip7, Nipsnap1, Nkg7, Nkiras1, Nkiras2, Nktr, Nle1, Nlrc5, Nmd3, Nme1, Nme4, Nmi, Nmnat3, Nmral1, Nmrk1, Nmt2, Nnmt, Nnt,
Nol12, Nol7, Nol8, Nol9, Nolc1, Nop16, Nop53, Nop56, Nop58, Nop9, Nopchap1, Nostrin, Notch1, Nox4, Npas2, Slc66a2, Npc2, Npdc1, Nphp1, Nprl2, Nptn, Nptxr, Nqo1, Nqo2, Nr1d1,
Nr1d2, Nr1h4, Nr1i3, Nr2c1, Nr3c1, Nr4a1, Nr4a2, Nr4a3, Nr5a2, Nras, Nrcam, Nrep, Nrg1, Nsa2, Nsd1, Nsd3, Nsdhl, Nsmce1, Nsmce2, Nsrp1, Nsun5, Nt5e, Ntmt1, Ntng1, Ntpcr,
Nubpl, Nucb2, Nucleolin, Nudcd1, Nudcd2, NUDT10, Nudt16, Nudt5, Nudt9, Nuf2, Nufip1, Numb, Nup153, Nup205, Nup43, Nup54, Nup88, Nup93, Nus1, Nusap1, Nvl, Nxpe2, Nxt1, Oaf, Oasl2,
Ocln, Odc1, Odf2, Odf2l, Ofd1, Oga, Ogfod3, Ogfr, Ogfrl1, Olfm1, Olr1, Olr59, Onecut2, Oplah, Opn3, Optn, Orai2, Orc2, Orc3, Orc4, Orc6, Omd, Ormdl3, Osbpl11, Osbpl1a,
Osbpl3, Osgin1, Osgin2, Ostn, Otc, Otub2, Otud1, Otud5, Otud6b, Otud7b, Otulinl, Oxr1, P2ry1, P2ry10b, P2ry2, P4ha1, Pabpc1l2a, Pacrgl, Pafah1b1, Pafah1b2, Pagr1, Paip2, Pak1, Pak1ip1, Pald1,
Palm2akap2, Palmd, Pals1, Pals2, Pank1, Pank3, Papola, Papss2, Paqr8, Paqr9, Pard3, Pard6b, Parp12, Parp14, Parp2, Parp6, Parpbp, Parva, Patj, Patl1, Pawr, Paxbp1, Pbdc1, Pbk, Pbx1,
Pbx3, Pcbp2, Pcca, Pcdh17, Pcgf3, Pcgf5, Pcm1, Pcmt1, Pcmtd1, Pcna, Pcnp, Pcnx4, Pcp4l1, Pcsk6, Pcsk7, Pcsk9, Pcyox1, Pcyt2, Pdcd10, Pdcd11, Pdcd2, Pdcl3, Pde3b, Pde8a, Pdgfa,
Pdgfc, Pdgfra, Pdia4, Pdk1, Pdk2, Pdlim1, Pdlim2, Pdlim7, Pdp1, Pdp2, Pdrg1, Pdss2, Pdzd11, Pea15, Pecr, Peli1, Peli2, Pelo, Pemt, Pepd, Per2, Perp, Pes1, Pex14, Pfdn4,
Pfkfb1, Pfkfb3, Pfn1, Pgam5, Pgap1, Pgap2, Pgap6, Pgcka1, Pgf, Pggt1b, Pglyrp1, Pgm1, Pgrmc2, Pgs1, Phc1, Phf20, Phf20l1, Phf23, Phgdh, Phlda1, Phlda2, Phlda3, Phrf1, Pias3, Piezo1,
Pik3c2g, Pik3r1, Pim3, Pin1, Pink1, Pinlyp, Pip4k2a, Pip4p2, Pira2, Pitpnm1, Pkdcc, Pklr, Pkp4, Pla1a, Pla2g12a, Pla2g2d, Pla2g4b, Plaat3, Plaat5, Plaur, Plcb1, Plcd4, Plce1, Plec, Plek,
Plek2, Plekha8, Plekhb1, Plekhf2, Plekhg2, Plekhh1, Plekhm2, Plgrkt, Plin2, Plin3, Plk2, Plk5, Pln, Plod2, Plpbp, Plpp2, Plpp3, Plscr1, Plscr3, Pltp, Plvap, Plxna1, Plxna2, Plxnb1, Pm20d1,
Pm20d2, Pmepa1, Pmm1, Pmp22, Pmvk, Pnisr, Pnkd, Pnkp, Pno1, Pnrc2, Poglut2, Pola1, Pola2, Polb, Poldip2, Polg2, Polh, Rpa2, Polr1d, Polr1e, Polr1f, Polr1g, Polr2a, Polr2d, Polr2g,
Polr2m, Polr3d, Pop7, Popdc2, Poteml2, Ppa1, Ppa2, Ppan, Ppard, Pparg, Ppargc1b, Ppat, Ppfibp2, Ppia, Ppic, Ppid, Ppie, Ppif, Ppih, Ppil3, Ppil4, Ppl, Ppm1d, Ppm1h, Ppm1k,
Ppm1l, Ppox, Ppp1r12a, Ppp1r15a, Ppp1r2, Ppp1r27, Ppp1r36, Ppp1r3b, Ppp1r7, Ppp1r8, Ppp1r9b, Ppp2cb, Ppp2r1b, Ppp2r2d, Ppp2r3a, Ppp2r5a, Ppp2r5e, Ppp4r3a, Ppp6c, Pprc1, Ppt2, Pradc1, Praf2, Prcd, Prdm15,
Prdm2, Prdm4, Prepl, Prickle2, Prim2, Prkaa1, Prkaa2, Prkaca, Prkar1a, Prkca, Prkcb, Prkcd, Prkce, Prkd2, Prkd3, Prkg1, Prkrip1, Prkx, Prlr, Prmt2, Prmt2ip, Prmt5, Prmt7, Prnp, Procr,
Prodh1, Prodh2, Prorp, Prpf3, Prpf38a, Prpf38b, Prpf39, Prpf4b, Prps1, Prr13, Prr14l, Prrc2a, Prrc2c, Prrg4, Prss32, PRSS43, Prtg, Prune2, Prxl2b, Prxl2c, Psat1, Psd3, Psma5, Psma7, Psmb10,
Psmb4, Psmb8, Psmb9, Psmc2, Psmc3ip, Psmd13, PSME2B, Psmg3, Pspc1, Psph, Ptdss2, Tep1, Pter, Ptger3, Ptgfr, Ptgfrn, Ptgis, Ptgs1, Ptgs2, Ptpn12, Ptpn2, Ptpn21, Ptpn23, Ptpn6, Ptpn7,
Ptprc, Ptprd, Ptprk, Ptprm, Ptpro, Ptprs, Ptrh1, Ptrh2, Ptrhd1, Purb, Pus3, Pus7l, Pvr, Pxmp2, Pycard, Pycr3, Pygl, Pyroxd2, Qdpr, Qprt, Qtman, Qtrt1, R3hcc1l, R3hdm2, Rab11a,
Rab11fip1, Rab12, Rab13, Rab20, Rab21, Rab30, Rab32, Rab3d, Rab40b, Rab40c, Rab6a, Rab7b, Rab8b, Rabep1, Rabgef1, Rabl2, Rac1, Racgap1, Rad17, Rad23a, Rad51b, Rad52, Ralb, Ramac, Ramp2,
Ranbp17, Ranbp6, Rap1b, Rap2b, Rapgef5, Raph1, Rarb, Rarres1, Rars1, Rasa3, Rasal2, Rasgrp2, Rasl11b, Rassf1, Rassf4, Rb1, Rbbp6, Rbbp8, Rbck1, Rbfa, Rbfox2, Rbks, Rbl1, Rbl2, Rbm15,
Rbm26, Rbm27, Rbm34, Rbm38, Rbm43, Rbm8a, Rbms1, Rbms2, Rbp7, Rbpj, Rbx1, Rc3h2, Rcan2, Rcbtb1, Rcbtb2, Rchy1, Rcl1, Rcn1, Rcn2, Rcor1, Rcor3, Rdh11, Rdx, Reep3, Reep4,
Reep5, Reep6, Reln, Rem2, Reps2, Rere, Resf1, Rev1, Rev3l, Rfc3, Rfc4, Rft1, Rfwd3, Rfx3, Rfx5, Rfx7, RGD1559600, RGD1564480, Rgp1, Rgs10, Rgs16, Rgs2, Rgs4, Rgs5, Rhbdf1,
Rhbdf2, Rhob, Rhobtb1, Rhoc, Rhot2, Ribc1, Rif1, Riok2, Riox1, Ripk2, Ripk3, Ripk4, Ripply1, Rlf, Rmc1, Rmdn2, Rmi1, Rnase12, Rnase1l2, Rnase6, Rnaseh2b, RNASET2A, Rnd1, Rnf113a2, Rnf114,
Rnf125, Rnf138, Rnf144a, Rnf145, Rnf151, Rnf169, Rnf170, Rnf181, Rnf20, Rnf213, Rnf26, Rnf8, Rnh1, Rnls, Rnmt, Rnps1, Ro60, Rock2, Rpa1, Rpf2, Rpl13a, Rpl19, Rpl26l1, Rpl6, Rpp21,
Rpp25, Rpp40, Rprd1a, Rprd1b, Rprm, Rps24, Rps27l, RPS4L, Rps6ka3, Rptor, Rragc, Rras, Rrp1, Rrp1b, Rrp8, Rrs1, Rsad2, Rsf1, Rsrc1, Rsrc2, RT1-CE5, RT1-N3, Rtca, Rtn1, Rtn4,
Rtn4rl2, Runx1, Rusf1, Rwdd2a, Rxra, Rxrg, Rybp, S100a10, S100a11, S100a13, S100a14, S100a4, S100a6, S100a8, S100a9, S1pr1, S1pr3, Saal1, Sac3d1, Sack1d, Sack1h, Safb2, Sall1, Samd4b, Samd8,
Sar1a, Sardh, Sart3, Saxo6, Sbds, Sbno1, Sbno2, Sc5d, Scaf1, Scamp5, Scaper, Scarb1, Scarb2, Sccpdh, Scd, Scfd2, Scly, Scmh1, Scn1b, Scnm1, Scrib, Scrn1, Scyl2, Sdad1, Sdc1,
Sdc2, Sdcbp, Sde2, Sdf2l1, Sdhaf3, Sdhd, Sdr42e1, Sds, Sec14l2, Sec22a, Sec24b, Sec61a2, Sec63, Secisbp2l, Sectm1b, Sel1l, Selenbp1, Selenom, Selenon, Selenop, Selenow, Sema3c, Sema4a, Sema4g, Senp1,
Senp2, Sephs1, Sepsecs, Serac1, Sergef, Serinc3, Serpina6, Serpina7, Serpinb1a, Serpinb6a, Serpinb9, Serpine1, Serpinh1, Sertad1, Sertad2, Sesn1, Sesn2, Sesn3, Setd2, Setd4, Setd5, Sez6, Sf3a1, Sf3b1, Sf3b5,
Sfpq, Sft2d1, Sfxn4, Sfxn5, Sgca, Sgcb, Sgms1, Sh2b1, Sh2b2, Sh3bgrl3, Sh3bp5l, Sh3gl3, Sh3glb1, Sh3yl1, Shank2, Shc1, Shmt2, Shpk, Siah1, Sigirr, Siglecf, Sigmar1, Sik2, Sike1, Sil1,
Siral1, Siral2, Sirpa, Sirt3, Siva1, Ska1, Skap2, Slain2, Slbp, Slc10a1, Slc10a3, Slc10a7, Slc11a2, Slc12a4, Slc13a2, Slc13a4, Slc15a3, Slc15a4, Slc16a10, Slc16a6, Slc17a1, Slc17a2, Slc17a5, Slc19a2, Slc1a2,
Slc1a5, Slc20a1, Slc22a15, Slc22a17, Slc22a23, Slc22a25, Slc22a30, Slc22a7, Slc22a8, Slc23a2, Slc25a12, Slc25a13, Slc25a15, Slc25a21, Slc25a23, Slc25a24, Slc25a28, Slc25a29, Slc25a32, Slc25a4, Slc25a45, Slc25a48, Slc26a1, Slc27a3, Slc2a13,
Slc2a5, Slc30a10, Slc31a1, Slc31a2, Slc33a2, Slc35e3, Slc37a1, Slc37a4, Slc38a2, Slc38a6, Slc39a10, Slc39a11, Slc39a6, Slc39a8, Slc3a2, Slc40a1, Ca1, Slc41a1, Slc41a2, Slc43a1, Slc44a1, Slc45a3, Slc46a1, Slc46a3, Slc4a1, Slc4a11,
Slc4a1ap, Slc50a1, Slc5a3, Slc5a6, Slc60a2a, Slc61a1, Slc66a3, Slc6a12, Slc6a13, Slc6a4, Slc6a6, Slc6a8, Slc7a1, Slc7a6os, Slc9a9, Slco1a1, Slco1a4, Slco1a6, Slco1b2, Slco2a1, Slco2b1, Slfn2, Sltm, Slx4ip, Smad1,
Smad5, Smad7, Smarca2, Smarca4, Smarca5, Smarcd2, Smarcd3, Smc5, Smco4, Smg5, Smg7, Smg8, Smim1, Smim14, Smim15, Smim22, Smim24, Smim3, Smlr1, Smn1, Smoc1, Smpdl3b, Smyd2, Smyd3, Smyd4,
Snapc1, Snapc3, Snapc4, Sncg, Snd1, Snrnp27, Snrnp48, Snrpa, Snrpa1, Snrpb2, Snrpd1, Snrpd2, Snrpf, Snx10, Snx16, Snx18, Snx2, Snx21, Socs3, Socs5, Sorbs3, Sord, Sowahc, Sox6, Sp140,
Spag9, Spata13, Spata7, Spc24, Spc25, Spcs1, Spg7, Spin4, Spink1, Spp1, Spring1, Sprtn, Spry1, Spry2, Spsb1, Sptan1, Sptbn2, Sptlc2, Sptssa, Srd5a1, Srd5a3, Srebf2, Srek1, Srfbp1, Srgn,
Srrd, Srrm2, Srsf10, Srsf11, Srsf6, Srxn1, Ssx2ip, St13, St14, St3gal3, St3gal4, St3gal6, St6gal1, St6galnac2, St6galnac3, ST7-OT3, St8sia1, St8sia3, Stab1, Stab2, Stac3, Stambpl1, Stard10, Stard13, Stard4,
Stard5, Stat3, Stat6, Stau2, Stbd1, Steap1, Steap2, Steap3, Steap4, Sting1, Stk11ip, Stk17b, Stk24, Stk39, Strn, Strn3, Strn4, Stx2, Stx8, Styxl1, Sub1, Suclg2, Sugct, Sugp1, Sugp2,
Sugt1, Sulf2, Sult1a1, Sult1c2a, Sult1c3, Sult2a2, Sult2b1, Sumf2, SUPT16, SUPT3, Surf4, Surf6, Svop, Swt1, Syap1, Syne1, Synj1, Synpo, Tab3, Tacc1, Tacc2, Taf1, Taf11l1, Taf13, Taf1c,
Taf1d, Taf2, Taf5, Taf6, Tagap, Tagln, Tagln2, Tango6, Taok1, Taok3, Tap1, Tap2, Tapbp, Tardbp, Tasor2, Tatdn3, Tax1bp1, Tax1bp3, Tbc1d10a, Tbc1d2, Tbc1d22a, Tbc1d8, Tbcd, Tbcel, Tbk1,
Tbkbp1, Tbl1xr1, Tbpl1, Tbrg4, Tc2n, Tceal1, Tceal9, Tcerg1, Tcf7l2, Tchp, Tcirg1, Tcp11l2, TCPM1, Tdg, Tdo2, Tdp2, Tdrkh, Tec, Tef, Tenm2, Tex10, Tex2, Tex30, Tfdp2, Tfpi2,
Tfpt, Tfrc, Tgfb1, Tgif1, Tgm1, Thada, Thbd, Them4, Them7, Thg1l, Thnsl1, Thop1, Thrb, Thrsp, Thumpd3, Thyn1, Ticam1, Tie1, Tifab, Timp1, Timp3, Tinf2, Tiprl, Tirap, Tjap1,
Tjp2, Tk1, Tkfc, Tlcd1, Tlcd3a, Tlcd4, Tle4, Tln2, Tlnrd1, Tlr1, Tm2d1, Tm6sf1, Tm7sf2, Tm9sf3, Tma16, Tmbim4, Tmbim7, Tmed7, Tmem106a, Tmem106b, Tmem120a, Tmem127, Tmem128, Tmem135, Tmem143,
Tmem14a, Tmem150a, Tmem163, Tmem164, TMEM170, Tmem178a, TMEM181A, Tmem184b, Tmem184c, Tmem185b, Tmem204, Tmem219, Tmem230, Tmem237, Tmem245, Tmem250, Tmem252, Tmem256, Tmem260, Tmem38b, Tmem41a, Tmem41b, Tmem43, Tmem47, Tmem64,
Tmem68, Tmem79, Tmem87a, Tmem87b, Tmem88, Tmem97, Tmlhe, Tmod3, Tmsb15a, Tmtc3, Tmx1, Tmx3, Tnfaip2, Tnfaip3, Tnfaip8l1, Tnfrsf11b, Tnfrsf12a, Tnfrsf1a, Tnfrsf1b, Tnfrsf21, Tnfrsf9, Tnip2, Tnpo1, Tnpo2, Tollip,
Tom1, Tom1l1, Tom1l2, Tomm20, Top2a, Tox4, Tp53inp1, Tp53rkb, Tpbg, Tpd52, Tpm2, Tpm3, Tpm4, Tpmt, Tppp, Tpr, Tprn, Tra2a, Traf2, Traf3, Traf3ip2, Traf4, Trafd1, Trappc14, Trappc4,
Trappc6b, Trappc9, Trex1, Trhde, Trib2, Trib3, Trim14, Trim2, Trim3, Trim33, TRIM34B, Trim41, Trim47, Trio, Trip10, Trip6, Trit1, Trmt10b, Trmt10c, Trmt1l, Trmt6, Trmt61a, Trpm7, Tsc1, Tsc22d1,
Tsc22d2, Tsc22d4, Tslig2, Tslp, Tspan12, Tspan18, Tspan33, Tspan6, Tspan8, Tspo, Tspyl4, Tsr1, Tst, Tstd1, Ttc13, Ttc27, Ttc28, Ttc33, Ttc36, Ttc7a, Ttk, Ttn, Ttpa, Ttpal, Ttyh3,
Tubb3, Tubb4b, Tubb6, Tubgcp2, Tusc2, Tusc3, Tut1, Tvp23a, Tvp23b, Txlna, Txn1, Txn2, Txndc16, Txnl4b, Txnrd3, Tyms, Tyrobp, Tyw1, U2af1, U2surp, Uap1l1, Uba5, Uba6, Uba7, Ubac1,
Ubac2, Ubap2, Ubash3a, Ube2c, Ube2e1, Ube2h, Ube2j1, Ube2j2, Ube2k, Ube2n, Ube2o, Ube2q2, Ube2v2, Ube3d, Ubqln1, Ubr2, Ubr4, Uckl1, Ufd1, Ufl1, Ugcg, Ugp2, Ugt2b1, Ugt2b15, Ugt2b7,
Ulk2, Unc45a, Unc5cl, Unkl, Upb1, Upf2, Upf3b, Upp1, Urad, Urb1, Urb2, Uri1, Uroc1, Usb1, Usp13, Usp14, Usp18, Usp24, Usp3, Usp33, Usp9x, Uspl1, Utp15, Utp3, Utp4,
Utrn, Vamp4, Vangl1, Vasp, Vcan, Vcpip1, Vegfa, Vegfb, Veph1, Vezf1, Vhl, Vim, Vipr1, Vkorc1, Vma12, Vma22, Vnn1, Vps11, Vps13b, Vps36, Vps37a, Vps41, Vstm4, Vti1a, Vwa8,
Vxn, Wasl, Wbp1l, Wbp4, Wdcp, Wdpcp, Wdr11, Wdr31, Wdr43, Wdr46, Wdr54, Wdr70, Wdr73, Wdr74, Wdr75, Wee1, Wfdc3, Whamm, Whr1, Wipi1, Wipi2, Wnk1, Wsb1, Wtap, Wwc3,
Wwox, Wwp2, Xbp1, Xk, Xkr8, Xpnpep2, Xpo1, Xpot, Xrcc1, Xrcc4, Xtbd1, Yars2, Yeats4, Yipf1, Yju2b, Yrdc, Ythdf2, Ywhab, Ywhag, Ywhah, Ywhaz, Zbed3, Zbtb10, Zbtb11, Zbtb20,
Zbtb34, Zbtb35, Zbtb40, Zbtb42, Zbtb48, Zbtb6, Zbtb9, Zc3h11a, Zc3h12a, Zc3h13, Zc3h15, Zc3h8, Zc3hc1, Zcchc10, Zcrb1, Zdhhc1, Zdhhc13, Zdhhc14, Zdhhc2, Zfand1, Zfand2a, Zfand4, Zfand5, Zfas1, Zfat,
Zfp143, Zfp148, Zfp202, Zfp219, Zfp236, Zfp275, Zfp280d, Zfp322a, Zfp330, Zfp335, Zfp347, Zfp367, Zfp36l2, Zfp385b, Zfp395, Zfp445, Zfp455l1, Zfp467, Zfp511, Zfp512, Zfp532, Zfp568, Zfp592, Zfp593, Zfp597,
Zfp612, Zfp622, Zfp639, Zfp655, Zfp664, Zfp688, Zfp703, Zfp704, ZFP750, Zfp770, Zfp780b, ZFP862-PS, Zfp874b, Zfp955a, Zfyve16, Zfyve21, Zfyve26, Zfyve27, Zkscan1, Zkscan5, Zmat3, Zmym1, Zmym2, Zmym4, Zmym5,
ZNF346, ZNF436, ZNF638, Zng1a, Znhit3, Znhit6, Znrf2, Zpr1, Zranb2, Zranb3, Zscan12, Zscan21, Zswim5, Zswim8, Zup1, Zwint, Zyg11b, Zyx, Zzz3
